Organism: Homo sapiens
Source: Enrichr library LINCS L1000 Chem Pert
Set type: genes differentially expressed after treatment with a drug or compound
Resource: https://clue.io/

Up-regulated or higher (47):
- TCN1 (transcobalamin 1)
- SGK1 (serum/glucocorticoid regulated kinase 1)
- TSC22D1 (TSC22 domain family member 1)
- GLRX (glutaredoxin)
- DUSP6 (dual specificity phosphatase 6)
- POLR1D (RNA polymerase I and III subunit D)
- FOXO4 (forkhead box O4)
- PCMTD2 (protein-L-isoaspartate (D-aspartate) O-methyltransferase domain containing 2)
- SOX9 (SRY-box transcription factor 9)
- IGL (immunoglobulin lambda locus)
- F2RL1 (F2R like trypsin receptor 1)
- TFAP2C (transcription factor AP-2 gamma)
- CTSB (cathepsin B)
- IKBKB (inhibitor of nuclear factor kappa B kinase subunit beta)
- TGFBR2 (transforming growth factor beta receptor 2)
- LXN (latexin)
- ZYX (zyxin)
- STX1A (syntaxin 1A)
- CTTN (cortactin)
- IRS2 (insulin receptor substrate 2)
- CFD (complement factor D)
- STAB1 (stabilin 1)
- PAN2 (poly(A) specific ribonuclease subunit PAN2)
- LPIN1 (lipin 1)
- IKBKE (inhibitor of nuclear factor kappa B kinase subunit epsilon)
- CYFIP2 (cytoplasmic FMR1 interacting protein 2)
- TFPI (tissue factor pathway inhibitor)
- SOX4 (SRY-box transcription factor 4)
- CD55 (CD55 molecule (Cromer blood group))
- SMPDL3A (sphingomyelin phosphodiesterase acid like 3A)
- ITM2A (integral membrane protein 2A)
- DEPP1 (DEPP autophagy regulator 1)
- DCN (decorin)
- TBC1D4 (TBC1 domain family member 4)
- HGSNAT (heparan-alpha-glucosaminide N-acetyltransferase)
- SLC7A7 (solute carrier family 7 member 7)
- ZFP36 (ZFP36 zinc finger CCCH-type)
- MTUS1 (microtubule associated scaffold protein 1)
- IGKC (immunoglobulin kappa constant)
- SORL1 (sortilin related receptor 1)
- GREM1 (gremlin 1, DAN family BMP antagonist)
- APOC1 (apolipoprotein C1)
- ARID5B (AT-rich interaction domain 5B)
- AREG (amphiregulin)
- ATP2A3 (ATPase sarcoplasmic/endoplasmic reticulum Ca2+ transporting 3)
- ATP9A (ATPase phospholipid transporting 9A)
- DUSP1 (dual specificity phosphatase 1)

Down-regulated or lower (34):
- AKR1C3 (aldo-keto reductase family 1 member C3)
- ATF5 (activating transcription factor 5)
- BMP2 (bone morphogenetic protein 2)
- CAST (calpastatin)
- CCND2 (cyclin D2)
- CCNE2 (cyclin E2)
- CCNF (cyclin F)
- CD24 (CD24 molecule)
- CDC20 (cell division cycle 20)
- CDC25A (cell division cycle 25A)
- CDC6 (cell division cycle 6)
- CKB (creatine kinase B)
- CRABP2 (cellular retinoic acid binding protein 2)
- CRIP2 (cysteine rich protein 2)
- DDIT4 (DNA damage inducible transcript 4)
- DHRS2 (dehydrogenase/reductase 2)
- ENO1 (enolase 1)
- ENPP4 (ectonucleotide pyrophosphatase/phosphodiesterase 4)
- ERAP2 (endoplasmic reticulum aminopeptidase 2)
- GATM (glycine amidinotransferase)
- MYBL1 (MYB proto-oncogene like 1)
- NEFL (neurofilament light chain)
- NET1 (neuroepithelial cell transforming 1)
- PLBD1 (phospholipase B domain containing 1)
- PLOD2 (procollagen-lysine,2-oxoglutarate 5-dioxygenase 2)
- PPP1R3C (protein phosphatase 1 regulatory subunit 3C)
- RFC4 (replication factor C subunit 4)
- SDC1 (syndecan 1)
- SLC16A3 (solute carrier family 16 member 3)
- SPP1 (secreted phosphoprotein 1)
- TPD52 (tumor protein D52)
- TYMS (thymidylate synthetase)
- VEGFA (vascular endothelial growth factor A)
- ZIC1 (Zic family zinc finger 1)

Gene list: LJP006 HS578T 24H-MK-2206-0.37
